Organism: Homo sapiens
Source: Enrichr library RummaGEO DrugPerturbations 2025
Set type: genes differentially expressed after treatment with a drug or compound
Resource: https://rummageo.com/

Up-regulated or higher (67):
- ACTR2 (actin related protein 2)
- AKR1B10 (aldo-keto reductase family 1 member B10)
- ARF4 (ARF GTPase 4)
- ASNS (asparagine synthetase (glutamine-hydrolyzing))
- BIN2 (bridging integrator 2)
- CCDC9 (coiled-coil domain containing 9)
- CCNB1IP1 (cyclin B1 interacting protein 1)
- CCNG1 (cyclin G1)
- CCR2 (C-C motif chemokine receptor 2)
- CHPF (chondroitin polymerizing factor)
- COLEC11 (collectin subfamily member 11)
- COQ10B (coenzyme Q10B)
- DCAF13 (DDB1 and CUL4 associated factor 13)
- DNAJB1 (DnaJ heat shock protein family (Hsp40) member B1)
- EIF1 (eukaryotic translation initiation factor 1)
- EPHB4 (EPH receptor B4)
- FOSL2 (FOS like 2, AP-1 transcription factor subunit)
- FTL (ferritin light chain)
- GARS1 (glycyl-tRNA synthetase 1)
- GOLGA8B (golgin A8 family member B)
- GOLPH3 (golgi phosphoprotein 3)
- GPN3 (GPN-loop GTPase 3)
- GPT2 (glutamic--pyruvic transaminase 2)
- GPX8 (glutathione peroxidase 8 (putative))
- GTF2H1 (general transcription factor IIH subunit 1)
- H1-2 (H1.2 linker histone, cluster member)
- HBA1 (hemoglobin subunit alpha 1)
- HERPUD1 (homocysteine inducible ER protein with ubiquitin like domain 1)
- HSD17B12 (hydroxysteroid 17-beta dehydrogenase 12)
- HSPA1B (heat shock protein family A (Hsp70) member 1B)
- HSPA5 (heat shock protein family A (Hsp70) member 5)
- HSPA9 (heat shock protein family A (Hsp70) member 9)
- ICAM5 (intercellular adhesion molecule 5)
- IGF2 (insulin like growth factor 2)
- ITCH (itchy E3 ubiquitin protein ligase)
- KLHDC2 (kelch domain containing 2)
- LOC112694756 (uncharaterized LOC112694756)
- LONP1 (lon peptidase 1, mitochondrial)
- MFSD2A (MFSD2 lysolipid transporter A, lysophospholipid)
- MORF4L2 (mortality factor 4 like 2)
- NAPSA (napsin A aspartic peptidase)
- NDRG1 (N-myc downstream regulated 1)
- NME1-NME2 (NME1-NME2 readthrough)
- P4HA1 (prolyl 4-hydroxylase subunit alpha 1)
- PIK3R4 (phosphoinositide-3-kinase regulatory subunit 4)
- PNLIPRP3 (pancreatic lipase related protein 3)
- PRSS57 (serine protease 57)
- PSG4 (pregnancy specific beta-1-glycoprotein 4)
- PSORS1C2 (psoriasis susceptibility 1 candidate 2)
- PTGES3 (prostaglandin E synthase 3)
- RNF168 (ring finger protein 168)
- SAR1B (secretion associated Ras related GTPase 1B)
- SEC22A (SEC22 homolog A, vesicle trafficking protein)
- SELENOK (selenoprotein K)
- SLC1A5 (solute carrier family 1 member 5)
- SLC31A1 (solute carrier family 31 member 1)
- SRFBP1 (serum response factor binding protein 1)
- SRP54 (signal recognition particle 54)
- SRPRA (SRP receptor subunit alpha)
- STARD3NL (STARD3 N-terminal like)
- TARS1 (threonyl-tRNA synthetase 1)
- TBATA (thymus, brain and testes associated)
- TCP1 (t-complex 1)
- TMEM45A (transmembrane protein 45A)
- TMEM87A (transmembrane protein 87A)
- TRMT112 (tRNA methyltransferase activator subunit 11-2)
- ZNF598 (zinc finger protein 598, E3 ubiquitin ligase)

Down-regulated or lower (23):
PRSS50, BRINP3, NAV3, HEPACAM, STK4, ADAM15, TARBP1, MUC1, UNC5A, COL15A1, ACKR1, TPPP2, PLEC, PCSK2, INTS3, CACNA1D, CARD10, NBPF10, CIRBP, FHIP2B, C1QTNF1, RAPGEF4, SLC6A7

Gene set: GSE234767,GSE234769 3 V 4 COCAINE HUMAN
Study: GSE234767, GSE234769
